Organism: Homo sapiens
Source: Enrichr library LINCS L1000 Chem Pert
Set type: genes differentially expressed after treatment with a drug or compound
Resource: https://clue.io/

Up-regulated or higher (103):
- ABR (ABR activator of RhoGEF and GTPase)
- ACTN2 (actinin alpha 2)
- ADH1B (alcohol dehydrogenase 1B (class I), beta polypeptide)
- ADH5 (alcohol dehydrogenase 5 (class III), chi polypeptide)
- AKAP8L (A-kinase anchoring protein 8 like)
- ALDH3B1 (aldehyde dehydrogenase 3 family member B1)
- ANKMY1 (ankyrin repeat and MYND domain containing 1)
- ANXA2P1 (annexin A2 pseudogene 1)
- APOBEC3G (apolipoprotein B mRNA editing enzyme catalytic subunit 3G)
- ASMTL (acetylserotonin O-methyltransferase like)
- ASRGL1 (asparaginase and isoaspartyl peptidase 1)
- ATP6V1E1 (ATPase H+ transporting V1 subunit E1)
- AURKA (aurora kinase A)
- BABAM2 (BRISC and BRCA1 A complex member 2)
- BBLN (bublin coiled coil protein)
- BIRC2 (baculoviral IAP repeat containing 2)
- BLNK (B cell linker)
- BLOC1S1 (biogenesis of lysosomal organelles complex 1 subunit 1)
- BSPRY (B-box and SPRY domain containing)
- C5 (complement C5)
- C6orf62 (chromosome 6 open reading frame 62)
- CD4 (CD4 molecule)
- CDHR1 (cadherin related family member 1)
- CDK16 (cyclin dependent kinase 16)
- CENPC (centromere protein C)
- CEP135 (centrosomal protein 135)
- CFAP410 (cilia and flagella associated protein 410)
- CHST5 (carbohydrate sulfotransferase 5)
- CNTN1 (contactin 1)
- COL6A1 (collagen type VI alpha 1 chain)
- COLGALT2 (collagen beta(1-O)galactosyltransferase 2)
- COQ8A (coenzyme Q8A)
- CORO1A (coronin 1A)
- CRTAP (cartilage associated protein)
- CTDSP1 (CTD small phosphatase 1)
- DICER1 (dicer 1, ribonuclease III)
- DNAJC22 (DnaJ heat shock protein family (Hsp40) member C22)
- DVL1 (dishevelled segment polarity protein 1)
- EDEM1 (ER degradation enhancing alpha-mannosidase like protein 1)
- EEF1D (eukaryotic translation elongation factor 1 delta)
- ENSA (endosulfine alpha)
- ERLIN1 (ER lipid raft associated 1)
- EZH1 (enhancer of zeste 1 polycomb repressive complex 2 subunit)
- FAM168B (family with sequence similarity 168 member B)
- FBXO21 (F-box protein 21)
- FBXW10B (F-box and WD repeat domain containing 10B)
- FDFT1 (farnesyl-diphosphate farnesyltransferase 1)
- FNBP1 (formin binding protein 1)
- GAP43 (growth associated protein 43)
- GAR1 (GAR1 ribonucleoprotein)
- GDI2 (GDP dissociation inhibitor 2)
- GLOD4 (glyoxalase domain containing 4)
- GOLGA2 (golgin A2)
- GTF2H3 (general transcription factor IIH subunit 3)
- HCG4B (HLA complex group 4B)
- HESX1 (HESX homeobox 1)
- HNF4G (hepatocyte nuclear factor 4 gamma)
- HNRNPF (heterogeneous nuclear ribonucleoprotein F)
- HSP90B1 (heat shock protein 90 beta family member 1)
- HSPH1 (heat shock protein family H (Hsp110) member 1)
- IGHM (immunoglobulin heavy constant mu)
- INTS9 (integrator complex subunit 9)
- ITSN1 (intersectin 1)
- KCNK1 (potassium two pore domain channel subfamily K member 1)
- KLHL21 (kelch like family member 21)
- LINC00472 (long independently transcribed non-coding RNA 472)
- MAN2B1 (mannosidase alpha class 2B member 1)
- MELK (maternal embryonic leucine zipper kinase)
- MMP1 (matrix metallopeptidase 1)
- MNAT1 (MNAT1 component of CDK activating kinase)
- MPC2 (mitochondrial pyruvate carrier 2)
- NCR1 (natural cytotoxicity triggering receptor 1)
- NOC2L (NOC2 like nucleolar associated transcriptional repressor)
- NREP (neuronal regeneration related protein)
- OGG1 (8-oxoguanine DNA glycosylase)
- P4HA2 (prolyl 4-hydroxylase subunit alpha 2)
- PHGDH (phosphoglycerate dehydrogenase)
- PKP3 (plakophilin 3)
- PNLIPRP2 (pancreatic lipase related protein 2 (gene/pseudogene))
- POLG2 (DNA polymerase gamma 2, accessory subunit)
- PPP1R14B (protein phosphatase 1 regulatory inhibitor subunit 14B)
- PRB1 (proline rich protein BstNI subfamily 1)
- RETREG2 (reticulophagy regulator family member 2)
- RFX1 (regulatory factor X1)
- RITA1 (RBPJ interacting and tubulin associated 1)
- RNH1 (ribonuclease/angiogenin inhibitor 1)
- RPA2 (replication protein A2)
- RPAP1 (RNA polymerase II associated protein 1)
- SDHAF3 (succinate dehydrogenase complex assembly factor 3)
- SLC30A10 (solute carrier family 30 member 10)
- SMARCD2 (SWI/SNF related BAF chromatin remodeling complex subunit D2)
- SOX11 (SRY-box transcription factor 11)
- SPATA6 (spermatogenesis associated 6)
- SSBP2 (single stranded DNA binding protein 2)
- STXBP1 (syntaxin binding protein 1)
- TKFC (triokinase and FMN cyclase)
- TPM1 (tropomyosin 1)
- TRPV6 (transient receptor potential cation channel subfamily V member 6)
- UBE3B (ubiquitin protein ligase E3B)
- WIPI1 (WD repeat domain, phosphoinositide interacting 1)
- ZDHHC6 (zDHHC palmitoyltransferase 6)
- ZNF132 (zinc finger protein 132)
- ZNF586 (zinc finger protein 586)

Down-regulated or lower (83):
ZNF821, DTNA, ZSCAN18, BBS4, LOC1720, DKC1, PATZ1, DNAJC9, GUCY1B2, ALX3, MLX, XBP1, COPZ1, COPS7B, HTR5A, ACAA1, FAM149B1, GUCY1B1, ADRA1A, COPS8, ANK1, LPGAT1, MTERF3, EIF2B3, ATP6V0A1,
FGFR2, DPF2, SMARCC1, DOCK9, COL4A3, FERMT2, BAX, IREB2, GYG2, DYNC1I1, CEP290, TRIB3, P2RY2, HEMK1, ASAP2, CEP85, ADAM28, POGLUT2, NCK2, UBE3C, GCAT, MRPL19, PRPF18, ACAA2, SH3BP5,
FOXD2, ASPH, CACNB2, DPP6, GNAT1, CDK2, ZSCAN2, ILF3, IL16, LDAH, CA4, ACSBG1, IPO7, NRAS, ASIC2, RPL10L, BLTP1, CFLAR, ARHGAP19, BCAT1, AHCYL2, SBSPON, FKBP1A, BDH2, RMC1,
NRF1, SMNDC1, OLFML2B, HCN2, PTK2, ESR1, GABBR2, GNA11

Set: CPC006 PL21 6H-BRD-K41859756-10.0
